Organism: Homo sapiens
Source: Harmonizome dataset NIBR DRUG-seq U2OS MoA Box Gene Expression Profiles
Set type: drug perturbation
Association: gene-drug perturbation associations by differential expression of gene following drug perturbation
Measurement: gene expression by RNA-seq

Increased expression (16):
RPLP2 LGALS1 GSTP1 RPS5 S100A6 COX8A APRT KRT17 C19orf33 RPS11 RPL18 RPL37A SNRPB FAU RPS15 EIF5AL1

Decreased expression (8):
NTAN1 INTS4 RPS20 CASP4 COTL1 MAGEA1 BRF1 YTHDF1

Set: CB-68-GZ09_10uM
Dose=10uM, SB-204741, HTR2B antagonist targeting HTR2B (Novartis, 3277600)
Link: https://pubchem.ncbi.nlm.nih.gov/compound/3277600
